Organism: Mus musculus
Source: Enrichr library HDSigDB Mouse 2021
Set type: gene signatures collected for Huntington's disease research
Resource: https://www.hdinhd.org/

Genes (44):
- Ankrd33b (ankyrin repeat domain 33B)
- Atg7 (autophagy related 7)
- Bahcc1 (BAH domain and coiled-coil containing 1)
- Bcor (BCL6 interacting corepressor)
- Ccnd2 (cyclin D2)
- Cdk19 (cyclin dependent kinase 19)
- Cdr1 (cerebellar degeneration related antigen 1)
- Ctdspl (CTD small phosphatase like)
- Dennd4c (DENN domain containing 4C)
- Disp1 (dispatched RND transporter family member 1)
- Dnmt3a (DNA methyltransferase 3A)
- Dusp18 (dual specificity phosphatase 18)
- Eif4g2 (eukaryotic translation initiation factor 4, gamma 2)
- Epc1 (enhancer of polycomb homolog 1)
- Foxo3 (forkhead box O3)
- Fyco1 (FYVE and coiled-coil domain containing 1)
- Gse1 (genetic suppressor element 1, coiled-coil protein)
- Hivep2 (human immunodeficiency virus type I enhancer binding protein 2)
- Kalrn (kalirin, RhoGEF kinase)
- Kdm6a (lysine (K)-specific demethylase 6A)
- Kdm6b (KDM1 lysine (K)-specific demethylase 6B)
- Kmt2c (lysine (K)-specific methyltransferase 2C)
- Lingo3 (leucine rich repeat and Ig domain containing 3)
- Mat2a (methionine adenosyltransferase 2A)
- Mn1 (Mn1 proto-oncogene, transcriptional regulator)
- Nup98 (nucleoporin 98)
- Pabpc1 (poly(A) binding protein, cytoplasmic 1)
- Pias1 (protein inhibitor of activated STAT 1)
- Ppp1r9a (protein phosphatase 1, regulatory subunit 9A)
- Prpf8 (pre-mRNA processing factor 8)
- Prr12 (proline rich 12)
- Sec24b (SEC24 homolog B, COPII coat complex component)
- Snrnp200 (small nuclear ribonucleoprotein 200 (U5))
- Sp1 (trans-acting transcription factor 1)
- Sptbn1 (spectrin beta, non-erythrocytic 1)
- Strn (striatin, calmodulin binding protein)
- Syne1 (spectrin repeat containing, nuclear envelope 1)
- Tmem183a (transmembrane protein 183A)
- Tnrc6c (trinucleotide repeat containing 6c)
- Trim37 (tripartite motif-containing 37)
- Trmt9b (tRNA methyltransferase 9B)
- Ubr3 (ubiquitin protein ligase E3 component n-recognin 3)
- Usp2 (ubiquitin specific peptidase 2)
- Vps37c (vacuolar protein sorting 37C)

Gene set: Genes Changed In Striatal Cholinergic Interneurons Of HdhQ50 Vs HdhQ20 PMID32681824
Study: PMID:32681824
